Organism: Homo sapiens
Source: Enrichr library LINCS L1000 Chem Pert
Set type: genes differentially expressed after treatment with a drug or compound
Resource: https://clue.io/

Up-regulated or higher (54):
ABHD4 ADCK2 AKR1C1 ANO10 APBA1 ARIH1 ARPC2 ASPH ATP6V0C BBIP1 BMAL1 BMP10 C1orf35 CCDC91 CDH17 CDK16 CGREF1 CNOT3 CNOT8 COCH DENR DGCR6L DKFZP434A062 DLEC1 DNAI2
EHD2 EPOR GM2A HIGD2A ITCH KBTBD2 KCND3 KLHL26 KLHL35 LHCGR LSM14A MAB21L1 MARS1 NPRL3 NR0B1 NR0B2 NR3C1 NUMA1 OGDH PDE4DIP PGGT1B PLEKHH3 PPP1R12B PPP2R5A QKI
STUB1 TAF4 TAX1BP1 XK

Down-regulated or lower (20):
- APOA1 (apolipoprotein A1)
- FKBP4 (FKBP prolyl isomerase 4)
- MOK (MOK protein kinase)
- CLINT1 (clathrin interactor 1)
- CACNA1I (calcium voltage-gated channel subunit alpha1 I)
- MXI1 (MAX interactor 1, dimerization protein)
- SEC22B (SEC22 homolog B, vesicle trafficking protein)
- WNT7A (Wnt family member 7A)
- SMARCD2 (SWI/SNF related BAF chromatin remodeling complex subunit D2)
- PKLR (pyruvate kinase L/R)
- SMYD3 (SET and MYND domain containing 3)
- TP53BP1 (tumor protein p53 binding protein 1)
- AIMP2 (aminoacyl tRNA synthetase complex interacting multifunctional protein 2)
- WSB2 (WD repeat and SOCS box containing 2)
- ITIH4 (inter-alpha-trypsin inhibitor heavy chain 4)
- CDH4 (cadherin 4)
- GRK6 (G protein-coupled receptor kinase 6)
- AGK (acylglycerol kinase)
- CLTB (clathrin light chain B)
- MYO1F (myosin IF)

Gene list: CPC019 HA1E 6H-BRD-K98426715-10.0
